Organism: Homo sapiens
Source: Harmonizome dataset LINCS L1000 CMAP Signatures of Differentially Expressed Genes for Small Molecules
Set type: small molecule perturbation
Association: gene-small molecule associations by differential expression of gene following small molecule perturbation
Measurement: gene expression by L1000 assay

Increased expression (109):
- TCF4 (transcription factor 4)
- HECA (HECA ribonucleoprotein granule regulator)
- AQP3 (aquaporin 3 (Gill blood group))
- MEIS1 (Meis homeobox 1)
- HSPB8 (heat shock protein family B (small) member 8)
- MAOA (monoamine oxidase A)
- SEMA4C (semaphorin 4C)
- ABHD4 (abhydrolase domain containing 4, N-acyl phospholipase B)
- CLDN7 (claudin 7)
- SLC6A14 (solute carrier family 6 member 14)
- MUC1 (mucin 1, cell surface associated)
- PLAAT4 (phospholipase A and acyltransferase 4)
- GNAI1 (G protein subunit alpha i1)
- PTPRC (protein tyrosine phosphatase receptor type C)
- MME (membrane metalloendopeptidase)
- ELF3 (E74 like ETS transcription factor 3)
- RASSF2 (Ras association domain family member 2)
- VTCN1 (V-set domain containing T cell activation inhibitor 1)
- BLNK (B cell linker)
- FZD5 (frizzled class receptor 5)
- RNASE1 (ribonuclease A family member 1, pancreatic)
- TNFAIP2 (TNF alpha induced protein 2)
- SERPINF1 (serpin family F member 1)
- FAM13A (family with sequence similarity 13 member A)
- DPYSL3 (dihydropyrimidinase like 3)
- TSC22D3 (TSC22 domain family member 3)
- BIK (BCL2 interacting killer)
- FOLR1 (folate receptor alpha)
- KCNJ2 (potassium inwardly rectifying channel subfamily J member 2)
- GJA1 (gap junction protein alpha 1)
- RPS4Y1 (ribosomal protein S4 Y-linked 1)
- KRT15 (keratin 15)
- IFITM1 (interferon induced transmembrane protein 1)
- ALDH3A1 (aldehyde dehydrogenase 3 family member A1)
- SPARCL1 (SPARC like 1)
- PTN (pleiotrophin)
- CTSO (cathepsin O)
- PSCA (prostate stem cell antigen)
- CFB (complement factor B)
- C1orf116 (chromosome 1 open reading frame 116)
- HOMER2 (homer scaffold protein 2)
- CXCL9 (C-X-C motif chemokine ligand 9)
- KRT4 (keratin 4)
- MYCBP2 (MYC binding protein 2)
- SERPINB3 (serpin family B member 3)
- SCGB1A1 (secretoglobin family 1A member 1)
- WDTC1 (WD and tetratricopeptide repeats 1)
- MID1 (midline 1)
- SERPINB1 (serpin family B member 1)
- ANOS1 (anosmin 1)
- CXADR (CXADR cell adhesion molecule)
- H2BC5 (H2B clustered histone 5)
- 1060P11.3
- CEBPA (CCAAT enhancer binding protein alpha)
- SELENBP1 (selenium binding protein 1)
- RGCC (regulator of cell cycle)
- RAB25 (RAB25, member RAS oncogene family)
- NR2F6 (nuclear receptor subfamily 2 group F member 6)
- HLA-DQA1 (major histocompatibility complex, class II, DQ alpha 1)
- RAB31 (RAB31, member RAS oncogene family)
- PLEKHB1 (pleckstrin homology domain containing B1)
- CP (ceruloplasmin)
- RBM47 (RNA binding motif protein 47)
- KRT19 (keratin 19)
- FBLN1 (fibulin 1)
- CSTA (cystatin A)
- CEACAM6 (CEA cell adhesion molecule 6)
- BAMBI (BMP and activin membrane bound inhibitor)
- KRT23 (keratin 23)
- NEFH (neurofilament heavy chain)
- KRT13 (keratin 13)
- SULT1A1 (sulfotransferase family 1A member 1)
- PIR (pirin)
- SULT1A2 (sulfotransferase family 1A member 2)
- DPT (dermatopontin)
- SELENOP (selenoprotein P)
- ZFAND5 (zinc finger AN1-type containing 5)
- GPX2 (glutathione peroxidase 2)
- PYCARD (PYD and CARD domain containing)
- ADIRF (adipogenesis regulatory factor)
- PLAAT3 (phospholipase A and acyltransferase 3)
- LBH (LBH regulator of Wnt signaling pathway)
- TNS1 (tensin 1)
- BCL6 (BCL6 transcription repressor)
- GSN (gelsolin)
- TNFSF10 (TNF superfamily member 10)
- HMOX1 (heme oxygenase 1)
- CES1 (carboxylesterase 1)
- SERPINB4 (serpin family B member 4)
- AUTS2 (activator of transcription and developmental regulator AUTS2)
- IGFBP7 (insulin like growth factor binding protein 7)
- TMT1A (thiol methyltransferase 1A)
- CXCL13 (C-X-C motif chemokine ligand 13)
- C2 (complement C2)
- CBLB (Cbl proto-oncogene B)
- YPEL5 (yippee like 5)
- DDX3Y (DEAD-box helicase 3 Y-linked)
- SCD (stearoyl-CoA desaturase)
- EPHX1 (epoxide hydrolase 1)
- MT1X (metallothionein 1X)
- IL1R1 (interleukin 1 receptor type 1)
- UCP2 (uncoupling protein 2)
- HMGN3 (high mobility group nucleosomal binding domain 3)
- SERPINB9 (serpin family B member 9)
- VAV3 (vav guanine nucleotide exchange factor 3)
- RBP1 (retinol binding protein 1)
- PTGDS (prostaglandin D2 synthase)
- CYP4B1 (cytochrome P450 family 4 subfamily B member 1)
- KLHL24 (kelch like family member 24)

Decreased expression (55):
SPRED2 PFKP CTNNAL1 SMURF2 CCN1 POLR2I INHBA MAFF CD44 DUSP4 CCND1 HOXB7 SFRP1 HSP90AB1 PHLDA1 EMP1 SOX9 ITGB5 CXCL14 MCM10 DKK1 TYMS NT5E MMP9 CA2
F2RL1 AREG OAT ITGA6 HOXB6 AXL FSD1 PRSS2 VNN1 EIF5A THBS1 MCM3 TRBC1 DPYSL2 SPRY2 MYBPC1 CLTB ZYX NME4 TM4SF1 FOSL1 LIF SVIL TFF1 LEF1
CSGALNACT1 IGF1R RFC5 IER3 SERPINE2

Gene list: BRD-K49865102_PD-0325901_BT20_24_h_1.11_um
